CRCGN012_HEPG2_24H:M02
Homo sapiens, Harmonizome dataset Carcinogenome Chemical Perturbation Carcinogenicity Signatures

vinyl acetate 20.6 um perturbation at 24 h in HEPG2 (Carcinogenome)

Set type: small molecule perturbation
Association: gene-small molecule perturbation associations by differential expression of gene following small molecule perturbation
Measurement: gene expression by L1000 assay

Increased expression (16):
P4HTM, ABCC5, NUDT9, ZNF589, NR1H2, CHN1, CARMIL1, DYNLT3, CCL2, CIAO3, PEX11A, CDC45, PPARG, ICAM1, CTSL, SATB1

Decreased expression (26):
- LDHD (lactate dehydrogenase D)
- ST6GALNAC2 (ST6 N-acetylgalactosaminide alpha-2,6-sialyltransferase 2)
- CDC20 (cell division cycle 20)
- MAPK13 (mitogen-activated protein kinase 13)
- HSD17B11 (hydroxysteroid 17-beta dehydrogenase 11)
- CASP7 (caspase 7)
- EGF (epidermal growth factor)
- TLE1 (TLE family member 1, transcriptional corepressor)
- CDC25B (cell division cycle 25B)
- DNAJA3 (DnaJ heat shock protein family (Hsp40) member A3)
- TLCD3A (TLC domain containing 3A)
- LYPLA1 (lysophospholipase 1)
- CCNB1 (cyclin B1)
- PKIG (cAMP-dependent protein kinase inhibitor gamma)
- CDKN1B (cyclin dependent kinase inhibitor 1B)
- CNDP2 (carnosine dipeptidase 2)
- ZNF586 (zinc finger protein 586)
- CCDC86 (coiled-coil domain containing 86)
- PRPF4 (pre-mRNA splicing tri-snRNP complex factor PRPF4)
- FGFR4 (fibroblast growth factor receptor 4)
- CHMP4B (charged multivesicular body protein 4B)
- EXT1 (exostosin glycosyltransferase 1)
- EIF5 (eukaryotic translation initiation factor 5)
- NT5DC2 (5'-nucleotidase domain containing 2)
- AZGP1 (alpha-2-glycoprotein 1, zinc-binding)
- ADI1 (acireductone dioxygenase 1)
